Gene set: GPER knockdown 96h HT29
Species: Homo sapiens
Database: Enrichr library L1000 Kinase and GPCR Perturbations
Set type: genes differentially expressed after knockdown, knockout, mutation or overexpression of the named gene
Resource: https://clue.io/

Up-regulated or higher (300):
ABCB9, ABO, ACAD10, ACADS, ACBD4, ADGRB1, ADRA1B, ALDOAP2, ALDOC, ALG12, ALPG, AMOT, ANKS1B, ANKZF1, AOC4P, AP4E1, APOBEC3F, APPBP2, AQP7, ARMC9, ASB4, ATP2B3, AVPR1A, B3GALT1, B3GAT3,
BFSP2, BLVRA, BOK, BRSK2, C2orf42, CACNA1B, CACNA1E, CACNA1I, CADM4, CAMK2A, CARD14, CCDC186, CCDC70, CCN6, CD247, CDC40, CDH8, CDKL2, CDKN1A, CEACAM4, CEBPA, CELF3, CFAP410, CHRNA10, COL4A1,
COPE, CPLX2, CPNE7, CPVL, CRIP1, CT62, CXCR6, CYP11B2, DERL2, DHPS, DHRS12, DHRS7, DHX58, DLG4, DNAH2, DNAH9, DNAJC4, DNM1, DTNB, DUX1, DUX4L8, ECH1, EFCAB6, EFNA3, ELP3,
EMX1, EPHB2, EPOR, ESPN, EVX1, F7, FAABTP, FBXL15, FBXO24, FKBP6, FLJ13224, FN3K, FOLH1, FOXD2, FOXD3, FSCN2, GABARAP, GALK1, GALT, GCM1, GDNF, GFER, GID4, GIPR, GLRX,
GMPPA, GPT, GTPBP1, GYG2, H4C13, H4C7, HAAO, HAGH, HCG9, HERC2P3, HGFAC, HIC1, HPS1, HTR1A, HTR7P1, IBA57, IGH, IGHA1, IGSF9B, IL13, IL16, INO80B, INPP5K, IRGC, IZUMO4,
KAZALD1, KDM8, KIAA0753, KIF25, KIF25-AS1, KLF17P1, KLHL20, KRTAP1-3, LAMA1, LBX1, LHX1, LILRA1, LINC03124, LMAN2, LMF1, LMX1B, LOC100129648, LOC100294145, LOC100506571, LOC220077, LOC254896, LOC440792, LOC646934, LRFN3, LRRC3,
LRRC36, LYN, LYZL6, MADCAM1, MAN1A2, MAP2K5, MAP3K13, MAPK11, MAPK4, MAPKAPK5-AS1, MAPRE3, MATN4, MBD5, MCOLN1, MGAT5, MIA3, MMP11, MOK, MOS, MR1, MYCNOS, MYH14, N4BP3, NAAA, NBR2,
NDUFA7, NDUFB7, NF2, NIPSNAP1, NKX2-8, NOS2, NPAS1, NT5C, NTN3, OGFOD2, OR10C1, OR3A2, P4HA2, PARP3, PCBD1, PCDHA5, PCYT1B, PDCD1, PDX1, PHAF1, PICK1, PIGF, PIN1P1, PLCL2, PLEKHH3,
PPARA, PPIEL, PPP2R5B, PRDM8, PRKCG, PRM2, PRPS1L1, PRX, PSD, PSME2, PTGER1, PTPRS, RAB2A, RAB3A, RAB40C, RAB4B, RANBP17, RASGRF1, RAX, RBMXL2, RBP3, RBPJL, S1PR2, SCTR, SEC24D,
SHANK2, SHMT1, SHMT2, SIDT2, SIGLEC8, SIL1, SIX5, SLC12A4, SLC18A3, SLC25A23, SLC25A42, SLC28A2, SLC30A4, SLC35A1, SLC35A3, SLC35F6, SLC4A5, SLC5A4, SLC9A5, SNCB, SOCS1, SOCS3, SPAST, SPP1, SSTR1,
STIMATE, SUGP1, SUPT20H, SUPT7L, TAOK2, TAOK3, TEX13A, THAP3, TLX1, TLX2, TMCO6, TMEM121, TMEM151B, TMEM254, TMSB4Y, TNFRSF4, TNFSF11, TOMM70, TRAV8-3, TREH, TRIP11, TRPM8, TSC22D3, TTC38, TTTY2,
TUBA8, TWF2, TXNDC15, UBC, UBQLN3, UCN, UFSP2, UGGT2, ULBP1, UNC93A, VGF, VPS41, VPS53, WDR25, WNT10B, YIPF4, ZBP1, ZBTB25, ZER1, ZFPL1, ZFTRAF1, ZNF205, ZNF839, ZSCAN2, ZSCAN32

Down-regulated or lower (300):
AAR2, ACOT11, ACTR8, ACVR1B, ADAM20, ALLC, APEX2, AQP2, ARHGAP1, ARHGAP11A, ARHGAP6, ARMC7, ASAP1-IT1, ASB1, ASIC3, ATAD3A, ATF7, ATG10, AUNIP, AURKA, AVP, AVPR2, BCL2, BICDL1, BIRC5,
BMP4, BMP8B, BRD7P3, BRF1, C1orf159, CA5B, CACNB1, CACNG5, CACTIN, CAPN15, CCDC7, CCDC9, CCNF, CCT5, CCZ1, CDC25A, CDC25B, CEACAM21, CIITA, CLCN6, CLSTN1, CRABP2, CSE1L, CTDSPL, CYP3A43,
CYTH1, DCAF15, DCLRE1B, DDX51, DHX30, DHX34, DLGAP4, DNAJC16, DSN1, DVL3, DYRK1B, E2F1, E2F6, EEF1A1, EEF1AKMT2, EEF1G, EEF2KMT, EFR3B, EIF1AX, ELK4, ELP6, F2RL3, FAM204A, FAM20B, FANCA,
FBXO22, FCAR, FGF23, FKBP4, FKBPL, FOSL1, FOXC2, FOXE3, FRMD8, FSTL4, GABRG3, GABRR2, GAPDH, GARNL3, GART, GMEB2, GML, GNA12, GNL3LP1, GP6, GPATCH4, GPX5, GSTM5, GUCY1A2, H1-6,
H4C4, HBS1L, HDAC2, HEXA-AS1, HRH4, HTR6, HUNK, HYDIN, ICMT, IL1RAPL2, IL21, IPO9, IQCK, IRGQ, IRS4, IST1, ITCH, ITGB1, JAK3, JPT2, KCNC3, KCNQ3, KMT2D, KRT33B, KRT35,
KRT37, KRT38, KRT84, KRTAP5-9, LBR, LGALS4, LINC00472, LINC01711, LOC100131510, LOC100131825, LOC400084, LPAL2, LPAR4, MAB21L4, MARK2, MAU2, MCC, MCM3AP, METAP2, MINDY2, MKRN7P, MLLT10, MPHOSPH6, MRM1, MTNR1A,
MYCBP, MYO19, MYO7B, NADK, NCLN, NDUFAF5, NEUROD4, NPFF, NPY2R, NRF1, NUDT7, NUP188, OPN1SW, OR1F2P, OR1G1, OR2H2, OR52A1, OR6A2, OR7A5, OR7C1, OR7E24, OSGIN2, OTUD4, PAPPA2, PBRM1,
PCDHA2, PCDHB1, PCDHGA8, PHF20, PHLDB1, PIK3R4, PLCD1, PLEKHM2, POLDIP3, POLE, POLG, POU4F2, PPIA, PRAMEF11, PRDM11, PRDM16, PRDM9, PTPRJ, PURG, QTMAN, RAD54L2, RAPGEF1, RARB, RBM39, REPS1,
RPL13A, RPL22, RPL23A, RPL23AP32, RPL27, RPL30, RPL32, RPL34, RPL37, RPL39, RPL5, RPL7, RPL7A, RPL9, RPLP0, RPS10, RPS12, RPS13, RPS14, RPS18, RPS19, RPS23, RPS24, RPS29, RPS2P45,
RPS4X, RPS6KA4, RPSA, RRP8, SCAND1, SCIN, SCLY, SCN10A, SCN4A, SDC1, SEC14L3, SEMA6D, SHB, SHPK, SLC18A1, SLC24A2, SLC38A1, SLC4A7, SLC5A7, SLC6A6, SMG5, SMG6, SMPD2, SNX6, SPAM1,
SQSTM1, SRF, SRPK1, SRRT, STK4, STRN4, SUZ12, TAS2R4, TAS2R7, TBC1D10B, TCF20, TCOF1, TFDP3, TIMELESS, TLL2, TMLHE, TP53BP2, TPT1, TRAF2, TRAIP, TRAP1, TRMO, TRPM3, TRRAP, TUBA1C,
TULP2, TXLNA, UBAP2L, ULK4, UNC5C, UQCRC1, USP24, VASP, WDR48, WIPF2, WRNIP1, ZBTB40, ZBTB7A, ZCCHC4, ZKSCAN3, ZKSCAN5, ZNF197, ZNF235, ZNF3, ZNF324B, ZNF335, ZNF473, ZNF484, ZSWIM1, ZW10
